Gene list: Islets Mir-29A B-1 Beta GSE151844 1
Species: Mus musculus
Database: Enrichr library RNAseq Automatic GEO Signatures Mouse
Study: GSE151844
Set type: genes differentially expressed between conditions of a GEO RNA-seq study

Up-regulated or higher (250):
1700056E22Rik 9430069I07Rik Abhd17a Abhd8 Abtb2 Acbd6 Adamtsl1 Adra2a Adrm1 Akt1 Akt1s1 Anapc2 Ankrd35 Por Arhgap25 Arhgap33 Armc5 Arrb2 Arsa Atf5 Atf6b B3gnt4 B4galnt4 BC037034 Bcar1
Borcs6 C1qtnf12 Cacnb3 Camk2n2 Carmil2 Caskin2 Cbarp Ccdc13 Ccnb2 Cdc42bpg Cdk5r2 Cebpa Cebpd Celsr2 Cenpb Cfb Cgnl1 Chst12 Cish Cited4 Ckap4 Clstn3 Cntfr Cntrob Col27a1
Cracdl Crlf2 Ct45a Cyp26b1 Cys1 Dcp1b Ddah1 Ddr1 Dennd4b Dlgap3 Dnah8 Dtx3 Dus3l E2f4 Echdc2 Efcab9 Ehd1 Ehmt2 Eml3 Emp3 Engase Enox1 Entpd2 Entpd4 Nbl1
Evi5l Exoc3l2 Fam117a Fbxl15 Fbxo17 Fcho1 Fgd1 Fkbp10 Foxo3 Foxo6 Fsip1 Gas6 Gins2 Gm12928 Gm13889 Gm16042 Gm17324 Gm20458 Gm29617 Gm43802 Gm9887 Gnb2 Gpc1 Gpc2 Gsk3a
Gys1 Hcn2 Hemk1 Hlx Hps1 Hspa1l Hspa2 Ier5 Igfals Il3ra Incenp Insrr Irf7 Isyna1 Kcnh2 Kcnh3 Kcnip2 Kcnk10 Kif12 Kif21b Klhdc4 Mafa Lamb2 Lif Lims2
Lonp1 Sap25 Lrch4 Lrp3 Ltbp2 Lypla2 Map1s Map2k2 Map3k10 Map3k11 Mapk7 Marchf9 Marcksl1 Maz Mctp1 Men1 Mettl22 Mfsd12 Mknk2 Mon1a Msx1 Mtcl1 Mypop Naip5 Nanp Niban2
Nkx6-1 Nod1 Nod2 Npepl1 Npr1 Nptxr Nrtn Ntrk1 Obsl1 Otoa Otud7a Pacsin3 Pagr1a Pam16l Pcdh8 Pcdhga4 Pcdhga8 Pcsk1n Phf1 Phldb1 Phldb3 Pik3r2 Pim3 Plcg2 Plekhh3
Plvap Ppp1r37 Prag1 Prcc Prrt2 Pusl1 Pxn Rab26 Rcc1l Rgl2 Rhbdl1 Rnasek Rnf126 Ror2 Rps6ka1 Rtn2 Ruvbl2 Sack1g Scaf1 Sco2 Scrib Sec16b Sec31b Sfxn5 Sh2b3
Sipa1l2 Sirt4 Six5 Slc22a17 Slc27a1 Slc35c1 Smad7 Smg9 Smpd3 Snai1 Sncb Socs2 Ssbp4 Stac2 Stkld1 Stx1a Tap1 Tbc1d10a Tbc1d9b Tcf3 Tesk1 Tie1 Tkfc Tlnrd1 Tm6sf2
Tmem132a Tmem191 Tmem259 Tnfaip6 Tob2 Trim46 Tsacc Tspan9 Tssc4 Tysnd1 Ubox5 Vasp Vwa1 Whrn Yif1b Zbtb32 Zbtb7b Zdhhc18 Zfp219 Zfp513 Zfp593os Zfp69 Zkscan17 Zxda

Down-regulated or lower (250):
1700025G04Rik, 2210017I01Rik, 2210418O10Rik, 4932414N04Rik, A430033K04Rik, Abcg2, Acer1, Adgre1, Aspn, Atp10a, BC030867, BC106179, Bhmt, Bicd1, Bmpr1b, Btnl10, C030005K15Rik, C920009B18Rik, Calhm5, Caly, Capn11, Casp1, Ccnc, Cd200l1, Cd209c,
Cd33, Cd9, Cep97, Cfap70, Cfhr1, Chrna1, Cldn2, Clec1b, Clxn, Cntf, Cntnap5a, Col23a1, Crybg2, Csnk2a1-ps3, Cxcr4, Cxcr6, Cyp3a13, Cysltr1, Dcdc5, Desi2, Dock2, Duxbl1, Enpp1, Epha5, Eps8l1,
Eri1, Esco2, Fabp5, Fam135b, Fam72a, Fancd2, Fastkd5, Fbxo48, Fbxw10, Fcgr1, Flg, Frmpd4, Fsd1l, G430049J08Rik, Gabrg1, Gabrg2, Gm10033, Gm10548, GM10800, Gm12895, Gm13547, Gm14295, Gm14296, Gm14391, Gm14419,
Gm15033, GM15662, GM17555, Gm18186, Gm18716, GM20425, GM21833, GM21962, Gm21985, Gm2539, Gm28551, Gm28557, Gm28819, Gm29216, Gm29288, Gm3248, Gm3373, Gm37102, Gm42672, Gm4294, GM43796, Gm44245, Gm4724, Gm5108, Gm5406,
Gm5466, Gm5493, Gm57858, Gm6710, Gm6741, Gm6882, Gm7609, Gm8203, Gm8492, Gm8502, Gprin3, Gpx8, Grk4, H2bc22, Hck, Hipk4, Hsd17b14, Ikzf2, Il16, Il5ra, Irag1, Itgb8, Itih2, Kcna6, Kcnip4,
Kcnj16, Kcnq3, Khdc3, Khdrbs2, Kif7, Lars2, Lcp2, Lpxn, Lrrtm4, Lypla1, Lztfl1, Mab21l2, Marchf1, Mdga2, Med21, Mfap1a, Mgp, Mmgt1, mt-Atp6, mt-Co1, mt-Co3, Mtus2, Myom2, Nat8f3, Ncf2,
Nckap5, Negr1, Nlrp9b, Nsun7, Onecut2, Pabpc5, Paqr5, Pcdhb16, Pcdhb20, Pcdhgb5, Pdcd2, Pfdn4, Phox2b, Phtf2, Pip4p2, Pir, Pirt, Plaat3, Pnma2, Ppp2r3a, Ptpre, Rab38, Rabl3, Rad51ap1, Rasl12,
Rit2, Rnf150, Rnf32, RP23-402O17.1, RP24-77E13.4, Rtl4, Sacs, Samd15, Scara5, Scoc, Sh3bgrl, Shh, Six4, Slc10a4, Slc12a1, Slc13a1, Slc18a3, Slc25a53, Slc2a13, Slc38a11, Slc6a20b, Snhg11, Sox21, Ssxb5, Sult1d1,
Syt14, Tgm4, Them4, Timp4, Tmem126b, Tmem140, Tnfrsf13c, Trim30a, Txlng, Upk3a, Usp17la, Usp53, Utp23, Wars2, Zbed6, Zbtb9, Zdhhc21, Zeb1, Zfp119a, Zfp120, Zfp160, Zfp229, Zfp35, Zfp426, Zfp429,
Zfp454, Zfp551, Zfp60, Zfp729b, Zfp738, Zfp747, Zfp748, Zfp758, Zfp781b, Zfp810, Zfp874b, Zfp930, Zfp937, Zfp943, Zfp947, Zfp955a, Zfp958, Zfp960, Zfp964, Zfp968-ps, Zfp984, Zfp992, Zfp993, Zpbp, Zup1
